Organism: Homo sapiens
Source: Enrichr library LINCS L1000 Chem Pert Consensus Sigs
Set type: genes differentially expressed after treatment with a drug or compound
Resource: https://maayanlab.cloud/sigcom-lincs/#/Download

Up-regulated or higher (247):
MAL MGAM SERINC5 PGAM1 COL7A1 SLC20A1 PXN TBL1XR1 ABCC4 TLR2 GNG12 FCN1 PTP4A3 LEF1 SPARC RRAD CCR7 TCIRG1 CTPS1 KDM5D CDK2AP1 PIK3CB FYB1 POLE SERPINA1
TGFB1 DES PRKCA DGCR2 ARG2 PMEPA1 TNFRSF14 HGF AQP3 EMILIN1 PDGFC TOP2B LTBP3 ITK ASNS COL6A2 MOK GABRE SPR ERG ADAMTS1 IKZF1 WT1 TRIB3 ELN
LGR5 TTC3 AKR1B1 GPR171 QPRT CDC42EP3 CRISPLD2 TNC PKM IL17RA ZBTB16 GRK2 SIK1 RNASE3 PLXNB2 CYP1B1 MGP GBP1 CCL5 CYP4F3 ZEB1 PDE9A GNG11 TBXA2R WLS
IL11RA ATP2A2 COL6A1 ENAH HDAC4 CTSZ SVIL ICOS RBM34 ZBTB18 KLK2 CXCL10 PSMB9 KAT2B CCL2 LDHB CSGALNACT1 CRYBG1 MNDA SRGN NOP56 MAGEA12 CD3D PDZRN3 IL13RA2
TGFBI KLK3 F13A1 BTAF1 PHTF2 PDE10A ADGRA3 PLBD1 EPHA3 PLXNB1 PCNA ZGPAT DENND4B ST3GAL1 ITGBL1 CD4 SLC24A3 ERLIN1 NPY LYST ABCB6 FAM111A TPSB2 ALDH4A1 ITGA5
NKX3-1 TSPAN4 DEGS1 SHC1 THOC2 GNAS RPS4Y1 CXCL9 CREB1 PHLDA2 MAF NRIP1 NINL PFN2 SUV39H1 GOLGA8A LIMCH1 TYMS APOD EPHB2 AEBP1 APOLD1 MAGEA6 APBA2 LRIG1
PHF10 CCN3 RRP12 AGTR1 RIPK4 TAL1 ASPH ADCY1 PCP4 PWP2 BCHE ZNF281 AKAP9 RIN2 DEFA4 GOLT1B TGM2 ARHGEF18 MLLT11 PHKA1 COL15A1 DMXL2 FGFR1 CEACAM6 PRAME
FBLN1 WWC3 PFKP JCHAIN ATP6V0E2 MEIS2 PIEZO1 NOTCH3 EIF1AY MICALL2 PRRX1 TIAM1 INPP4B FXYD2 TSPAN9 ZIC1 BGN FGF13 AIM2 CAPN1 TPSAB1 IGFBP5 NT5E FUBP1 MAGEA3
CRISP3 P2RY13 TBX2 GDF15 MTMR1 IGF2BP3 HNRNPH3 DDX11 MPRIP ESPL1 SORL1 SYNM TBCD CHMP6 PNN STAB1 LDOC1 RBM26 NGRN ADARB1 ALOX5 LAMA5 ITGAV CXCL11 LRRFIP1
NETO2 CCL13 GNA11 PCOLCE2 E2F2 CRTAC1 PGGHG COL18A1 LOXL1 FKBP11 EPB41L2 PLPP1 F5 COQ8A CYTL1 UBE2E3 JAG1 RBM38 DCBLD2 MYLK CDA KRT7

Down-regulated or lower (245):
BAG1 APOC1 EPCAM SFRP4 CDC20 CARMIL1 TRIM36 TXNL1 ABLIM1 ACTR10 ME2 LYN ALCAM TMEM14A OLFML2A THBS1 MARCKSL1 RHOB SUPV3L1 EIF5A CHST7 SYNGR2 SCGB2A1 FABP4 CHL1
RABAC1 CRABP2 ADO MEF2C LZTFL1 CYB5A GALNT6 BEX1 PRKCQ MREG KLF10 LTA4H VAPA BEX3 TUBB2B DHRS3 F3 GATM PROM1 TUBB2A HPGD CPM TFF1 PTPRN2 ADAM28
OXA1L ESR1 IRF6 PDZD2 PLPBP ANG DYNLT3 PLEKHF2 ALDH1A1 RAB9A COPS4 PCSK6 CPQ CCN5 ACSS3 NAPG TEX10 UCHL1 CYCS RAP2A TNFRSF21 TSPAN13 ENPP4 HILPDA CLDN10
FKBP1B AKAP12 OSER1 RSL24D1 NLRP2 ANXA2 FMO4 RMND1 SRPX2 GATA3 NEU1 AK4 GAPDH BPIFA1 ADH1C ASCL1 VPS4B FAR2 PKP2 VLDLR VAMP8 OLFM1 PGC ADM SPINK1
PJA2 GAS1 PRKAR2B GPRC5A PLAC8 HOPX ENPP1 TMEM70 FABP5 PDGFRL RAB11FIP1 PPP1R15A CES1 TXNDC9 PLIN3 GTPBP8 REEP1 ENC1 DAPK1 KCNJ2 ATP6V1G1 SPINK2 IER3IP1 CD36 FABP7
CREB3L1 CLEC2B CGRRF1 ATP5PD TMEM100 CXCL2 SERPINI1 TMEM45A EMP2 EHD4 SLC39A8 ZNF468 ABCA8 KRT23 KRCC1 SERPINB9 RIMBP2 UNC13B IFNGR1 HNMT CXCL8 RAP1GDS1 OSBPL1A CRK KHDRBS3
TMSB15A SLC35A5 MAFF ABHD6 LPL MBP NR1H2 KLK10 SDC2 CEP57 RNASE1 SPIN1 KDM3A USP7 PAPSS2 FBLN5 SOCS6 RGS13 NEBL HS3ST1 MYO6 FOXN3 SERPINB5 SERPINF1 PELI1
SCG5 SLC5A6 CNTNAP2 CKS2 TCEAL9 EAPP MYO5C PSMA6 LDB2 SAP18 CD52 CGA LSM1 SDHD RPRD1A KLF6 DEPTOR CILP THAP10 RFTN1 GAL CPT1A PLXNC1 CXCL3 SWAP70
ZNF277 S100A7 TNFAIP3 CDH11 SNRPD2 TPD52 S100A14 GABRP B3GNT2 HTRA1 SCG2 ITGB1BP1 ANXA1 HDAC1 RGS4 GMFB XYLT1 RBP1 APBB2 GLUL SAT1 DLD SCGB2A2 PEG3 UBE2M
PCYOX1 COBL TSPAN5 FCGRT ENOPH1 UBE2S NR1D2 RAB8B CDS1 SMAD2 ATF3 ICA1 DLK1 RIOK3 NAT1 KRT19 NRIP3 CAMLG ISOC1 GATA6

Gene list: Tipranavir
